Gene list: EGFR knockdown 96h MCF7
Species: Homo sapiens
Database: Enrichr library L1000 Kinase and GPCR Perturbations
Set type: genes differentially expressed after knockdown, knockout, mutation or overexpression of the named gene
Resource: https://clue.io/

Up-regulated or higher (300):
DLGAP1, SLC28A2, GOSR2, ZNF480, HABP4, DNAJC28, SIGLEC8, FGF22, RNF17, BICDL1, IL9R, KIF25, SP2, KLHL1, H4C7, G6PC2, TRGV5, ZCCHC14, MAML3, RXRB, ZNF155, PLEKHH3, OTUD7B, PAX8, LOC100130331,
SMIM2, OR2J2, RUNX1, FLJ11292, ASMT, CABP2, BRINP1, HTR1D, N4BP2L2-IT2, ZNF460, PCDHGA8, POLL, ZNF484, MIP, PLA2R1, FBXW10B, ADCYAP1R1, EEA1, ALDH1L1, TSC2, EXOSC1, CC2D1A, GOLGB1, NPHS1, PPARA,
PRDM12, TRBV10-2, WDR59, CA5B, HUNK, LOC100130741, MMP27, H6PD, MYO7B, CHST5, PACC1, TBC1D29P, RNF32, KATNIP, RFX1, NF2, TAF1, HPS1, MYT1, NDUFAF5, SSX5, H2AC15, OR7C1, DTNA, MAGEB3,
LALBA, SYT12, TAS2R3, PCDHGB6, LAMC3, EPHA5, OR3A1, HNF4A, H2BC15, ZSCAN31, IGH, PPIP5K1, TRIP11, C5AR2, RPL35A, SNTG2, GON4L, CRYGC, PKDREJ, CCR9, IKZF2, COQ8B, SMG7-AS1, PHEX, SPACA1,
RREB1, DRD3, EFCAB6, CCDC82, KCNK10, TK2, TEF, ZNF471, SLC7A4, IL12RB1, TTC12, CACNA1C, HRH2, P2RX6, CADM4, LOC644450, CSN1S1, SIRT5, MYLIP, SMG1, SLC4A5, PRKCH, GLP2R, CNGB3, PRDM11,
FN3K, TNR, NACA2, TBX1, SERGEF, ENTPD7, FLJ20712, RPL7, PRKRIP1, WHRN, AKAP5, GRM5, ESR2, ZKSCAN5, PDCD6, CPLX2, GRIA1, MSH3, ZNF81, NAGLU, GDAP1, NR2C2, ABCC9, RAB40A, HEXA-AS1,
KRT32, TCF20, TUB, LRIT1, MRPS18C, TMSB10, ZNF79, ZNF154, PCDH11Y, C22orf46P, CNTN5, MTHFR, SCNN1G, LCOR, DGKE, ZKSCAN1, ANKMY1, PPP4R4, DNAAF1, PHF3, PMFBP1, EMX1, MAU2, LOC400084, LYRM9,
IMPG1, ZC3H7B, BTN2A3P, THAP3, LY6G6E, PPP1R37, ALX4, WFDC8, KCNJ14, CTAGE1, TTLL1, REPS1, PSG1, ZNF549, PVT1, POFUT2, KIR2DS3, DNAH17, IQCK, GPR37L1, SCNN1D, FAM224A, PLCH1, WRNIP1, SPATA31C2,
SLC52A1, POU3F4, THTPA, TRPC4, MAPKAPK5-AS1, SARDH, PRKN, DPYSL4, AGFG2, CHRNB3, ZNF292, R3HCC1L, EIF3L, CYP2A7P1, AGRP, NAA40, ADARB2, EPS15L1, GPR75, CRACDL, HCN4, TREH, MYRF, FGF2, CACNA1G,
VIPR2, LAMB4, RBM6, PPP4R2, HDAC6, FUT6, GPX5, PIK3R3, MAGEB4, ZNF550, FOXE3, ADAMTS8, COQ4, ANKRD1, RGS9, ZP2, VPS53, ACSBG1, SAMD4B, PCDHA2, PPIAL4A, KCNJ9, AVPR2, MAGEA8, HTR4,
PDE4DIP, TECTA, MTHFD2L, NOVA2, ZNF467, PKNOX1, FASLG, ZIC4, ZFHX2, KIR2DL3, WIZ, TAS2R7, FGF21, PTH1R, CMKLR2, DCLK2, BPY2, WNT8B, GBX1, ERMAP, CCDC33, LLPH, TMEM238L, PDPR, ZNF335,
KRT19P2, TAS2R9, GRIN2B, IZUMO4, NEURL1, LPAL2, TEX41, EXOC7, SLC18A2, TRMT1, PRDM9, GJA9, HOXD9, CSN2, ATF7, TNFRSF10C, IBTK, RAB40AL, KIF25-AS1, AKAP4, SSX7, OR2H2, PDE6B, TUBGCP2, ERN1

Down-regulated or lower (300):
ABRAXAS2, ADAM11, AFG2B, ALKBH4, ALOX12B, ALOXE3, AMHR2, ANAPC1, ANGEL2, ANKRD2, ANKRD40, ANTXR1, APOF, ASIC4, ATAD5, ATP6V0A2, ATP9B, ATXN7L1, AUNIP, BAG3, BRCA1, BRPF1, BTNL2, BUB1, C14orf93,
C1orf159, CACNA1I, CACTIN, CAPN11, CBX5, CCKAR, CCNA2, CCNJL, CCNT2, CDC14A, CDC25A, CDCA8, CDK13, CDT1, CENPO, CFL1, CHAF1A, CINP, CLASP1, COA1, COL19A1, COPS7B, COX10, CREBZF, CRHR2,
CRYBA4, CRYGB, CWF19L1, DAZAP1, DCTN5, DDX23, DEDD, DESI2, DGCR11, DGKD, DNAJA3, DNAJB12, DNMT1, DOCK10, DOHH, DR1, DRD4, DUSP26, DUSP7, E2F1, ECE2, EEF1AKMT2, EEF1B2, EGLN1, ERLIN1,
EXOSC2, EXOSC7, EXOSC9, FANCA, FASTKD2, FASTKD4, FEN1, FES, FGD1, FN3KRP, FOXM1, FTSJ1, FZD9, GEMIN2, GEMIN4, GEMIN6, GINS2, GINS3, GIT2, GJA8, GPRIN2, GRM1, GTSE1, HADHA, HAUS5,
HERC3, HJURP, HMGB1, HNRNPA2B1, HNRNPDL, HOXC5, HOXD13, HROB, HTR6, ICMT, IDH3B, IDI2-AS1, IGHG1, ILK, ILKAP, INTS7, ITGB5, ITIH4, JPH2, KCNA6, KCNK7, KCTD2, KIAA0509, KIF15, KIF22,
KNTC1, KRT8P12, KRTAP5-9, LEF1, LHX5, LMBR1L, LOC100129648, LOC100507284, LOC79999, LPAR2, LRRC75B, LTK, MAP2K5, MASP1, MCM10, MCM5, MED24, MIER2, MIF, MKS1, MLX, MRPL41, MTMR2, NCAPH, NCAPH2,
NDC1, NEK2, NENF, NET1, NETO2, NHEJ1, NIF3L1, NKTR, NKX6-1, NOD1, NOP2, NR2C1, NSL1, NUP155, NUP160, NUP54, NUP85, OIP5, OPRL1, OTOR, OTUD4, PALB2, PATZ1, PCIF1, PCLAF,
PDIA4, PGAP4, PGRMC1, PHF8, PKMYT1, PLK4, PLSCR1, POLA2, POLE, POLR3F, POU6F1, PPIA, PRIM1, PRIM2, PRKCA, PRRC2A, PRX, PTPN9, QPCTL, QRICH1, RABL6, RAD51, RAD51B, RAF1, RANBP1,
RBL1, RBM4B, RCE1, RHEB, RHOG, RIF1, RNF8, RPAP1, RPL23A, RPL27, RPL30, RPL32, RPL41, RPL9, RPLP0, RPLP1, RPN1, RPS10, RPS13, RPS15, RPS15A, RPS18, RPS24, RPS27, RPS3,
RPS3A, RPSA, RTCA, RTEL1, SCARA3, SCCPDH, SEMA7A, SENP3, SERPINB8, SETD1B, SKA1, SLC19A1, SLC26A6, SLC38A12, SLC39A2, SLC44A1, SLC67A2, SLC9A3, SMG7, SMYD5, SPDL1, SRPX2, STIL, STMN1, SUV39H1,
SUV39H2, SYPL1, SYT2, TAF4, TAF6, TAFAZZIN, TARDBP, TBC1D8, TBL1Y, TBL2, TCF3, TCP11L1, TEAD4, TET3, TFAP4, TFIP11, THOC5, TIMELESS, TIMM9, TMCO1, TMF1, TMPO, TNK1, TRAF2, TRAIP,
TRIM14, TROAP, TSN, TYRO3, USP5, UTP20, VAMP5, VPS16, VPS33B, VPS54, WDHD1, WDR62, WDR74, WDR76, WNT10B, WNT16, WRAP53, YY1, ZBTB39, ZDHHC3, ZMAT4, ZNF286A, ZNF609, ZNF710, ZNF770
